Organism: Homo sapiens
Source: Harmonizome dataset LINCS L1000 CMAP Signatures of Differentially Expressed Genes for Small Molecules
Set type: small molecule perturbation
Association: gene-small molecule associations by differential expression of gene following small molecule perturbation
Measurement: gene expression by L1000 assay

Increased expression (136):
- MYDGF (myeloid derived growth factor)
- NPRL2 (NPR2 like, GATOR1 complex subunit)
- SNAP25 (synaptosome associated protein 25)
- SRPRB (SRP receptor subunit beta)
- RNASET2 (ribonuclease T2)
- LZTFL1 (leucine zipper transcription factor like 1)
- PDE4DIP (phosphodiesterase 4D interacting protein)
- P4HA1 (prolyl 4-hydroxylase subunit alpha 1)
- MLEC (malectin)
- PDXDC1 (pyridoxal dependent decarboxylase domain containing 1)
- NUCB2 (nucleobindin 2)
- C6orf62 (chromosome 6 open reading frame 62)
- COPA (coat protein complex I subunit alpha)
- SKIC2 (SKI2 subunit of superkiller complex)
- SLC2A10 (solute carrier family 2 member 10)
- AKAP9 (A-kinase anchoring protein 9)
- SEC22B (SEC22 homolog B, vesicle trafficking protein)
- MAGED1 (MAGE family member D1)
- CCDC28A (coiled-coil domain containing 28A)
- GOLGA8A (golgin A8 family member A)
- PRRC1 (proline rich coiled-coil 1)
- 1060P11.3
- CREB3L1 (cAMP responsive element binding protein 3 like 1)
- SLC7A1 (solute carrier family 7 member 1)
- JTB (jumping translocation breakpoint)
- ANXA10 (annexin A10)
- PLOD2 (procollagen-lysine,2-oxoglutarate 5-dioxygenase 2)
- FAM114A1 (family with sequence similarity 114 member A1)
- SRPRA (SRP receptor subunit alpha)
- SEC24A (SEC24 homolog A, COPII component)
- FKBP11 (FKBP prolyl isomerase 11)
- C14orf132 (chromosome 14 open reading frame 132)
- STT3A (STT3 oligosaccharyltransferase complex catalytic subunit A)
- BLCAP (BLCAP apoptosis inducing factor)
- DDIT4 (DNA damage inducible transcript 4)
- SEC13 (SEC13 homolog, nuclear pore and COPII component)
- DDIT3 (DNA damage inducible transcript 3)
- SLC25A6 (solute carrier family 25 member 6)
- CDKN1A (cyclin dependent kinase inhibitor 1A)
- PCK2 (phosphoenolpyruvate carboxykinase 2, mitochondrial)
- WIPI1 (WD repeat domain, phosphoinositide interacting 1)
- ARL1 (ARF like GTPase 1)
- ARMCX3 (armadillo repeat containing X-linked 3)
- RNMT (RNA guanine-7 methyltransferase)
- GOLGA3 (golgin A3)
- RABAC1 (Rab acceptor 1)
- ARF4 (ARF GTPase 4)
- KCNK1 (potassium two pore domain channel subfamily K member 1)
- ASS1 (argininosuccinate synthase 1)
- TMEM243 (transmembrane protein 243)
- COPG1 (coat protein complex I subunit gamma 1)
- HDLBP (high density lipoprotein binding protein)
- TCTA (T cell leukemia translocation altered)
- RPS4Y1 (ribosomal protein S4 Y-linked 1)
- NR4A2 (nuclear receptor subfamily 4 group A member 2)
- FOXO4 (forkhead box O4)
- DHDDS (dehydrodolichyl diphosphate synthase subunit)
- NR1H2 (nuclear receptor subfamily 1 group H member 2)
- SEC24D (SEC24 homolog D, COPII component)
- GPX7 (glutathione peroxidase 7)
- VEGFA (vascular endothelial growth factor A)
- BBX (BBX high mobility group box domain containing)
- UFM1 (ubiquitin fold modifier 1)
- LIMCH1 (LIM and calponin homology domains 1)
- ORAI3 (ORAI calcium release-activated calcium modulator 3)
- GFUS (GDP-L-fucose synthase)
- PGM3 (phosphoglucomutase 3)
- HSPA13 (heat shock protein family A (Hsp70) member 13)
- TMEM45A (transmembrane protein 45A)
- LOX (lysyl oxidase)
- PPIB (peptidylprolyl isomerase B)
- HK2 (hexokinase 2)
- YIPF5 (Yip1 domain family member 5)
- PROM1 (prominin 1)
- OSBPL2 (oxysterol binding protein like 2)
- MXI1 (MAX interactor 1, dimerization protein)
- PIP (prolactin induced protein)
- GLRX (glutaredoxin)
- PGK1 (phosphoglycerate kinase 1)
- TMEM214 (transmembrane protein 214)
- NT5DC2 (5'-nucleotidase domain containing 2)
- S100P (S100 calcium binding protein P)
- SLC6A14 (solute carrier family 6 member 14)
- BHLHE41 (basic helix-loop-helix family member e41)
- NANS (N-acetylneuraminate synthase)
- SERINC3 (serine incorporator 3)
- TXNIP (thioredoxin interacting protein)
- PJA2 (praja ring finger ubiquitin ligase 2)
- MAP1LC3B (microtubule associated protein 1 light chain 3 beta)
- CCPG1 (cell cycle progression 1)
- P4HB (prolyl 4-hydroxylase subunit beta)
- FKBP14 (FKBP prolyl isomerase 14)
- TTC3 (tetratricopeptide repeat domain 3)
- EIF2AK3 (eukaryotic translation initiation factor 2 alpha kinase 3)
- DNAJB9 (DnaJ heat shock protein family (Hsp40) member B9)
- S100A9 (S100 calcium binding protein A9)
- OAT (ornithine aminotransferase)
- SERP1 (stress associated endoplasmic reticulum protein 1)
- FEZ1 (fasciculation and elongation protein zeta 1)
- MAGEH1 (MAGE family member H1)
- WDR45 (WD repeat domain 45)
- KDELR3 (KDEL endoplasmic reticulum protein retention receptor 3)
- DPM3 (dolichyl-phosphate mannosyltransferase subunit 3, regulatory)
- USO1 (USO1 vesicle transport factor)
- KDELR2 (KDEL endoplasmic reticulum protein retention receptor 2)
- PYCR1 (pyrroline-5-carboxylate reductase 1)
- FAM30A (family with sequence similarity 30 member A)
- TRIM29 (tripartite motif containing 29)
- HSP90B1 (heat shock protein 90 beta family member 1)
- YIPF6 (Yip1 domain family member 6)
- SLC11A2 (solute carrier family 11 member 2)
- ALDH18A1 (aldehyde dehydrogenase 18 family member A1)
- RRP12 (ribosomal RNA processing 12 homolog)
- ALDOC (aldolase, fructose-bisphosphate C)
- LONP2 (lon peptidase 2, peroxisomal)
- ICAM3 (intercellular adhesion molecule 3)
- SPAG4 (sperm associated antigen 4)
- YIF1A (Yip1 interacting factor homolog A, membrane trafficking protein)
- SLC6A8 (solute carrier family 6 member 8)
- COXFA4L2 (cytochrome c oxidase hypoxia associated subunit FA4L2)
- ASNS (asparagine synthetase (glutamine-hydrolyzing))
- EPRS1 (glutamyl-prolyl-tRNA synthetase 1)
- CDK5RAP3 (CDK5 regulatory subunit associated protein 3)
- COQ8A (coenzyme Q8A)
- KLHDC2 (kelch domain containing 2)
- IFT20 (intraflagellar transport 20)
- FAM8A1 (family with sequence similarity 8 member A1)
- HERPUD1 (homocysteine inducible ER protein with ubiquitin like domain 1)
- GOLGB1 (golgin B1)
- IDI1 (isopentenyl-diphosphate delta isomerase 1)
- DAP (death associated protein)
- ATF3 (activating transcription factor 3)
- GOLT1B (golgi transport 1B)
- SLC16A6 (solute carrier family 16 member 6)
- MANF (mesencephalic astrocyte derived neurotrophic factor)
- TM9SF2 (transmembrane 9 superfamily member 2)

Decreased expression (141):
CDKN2C, ZFP36L1, IGFBP7, CENPA, SRPX, LUM, ALB, MX1, IGF1R, CADM1, PAFAH1B3, AXL, SFRP1, SERPINB9, C7, NEDD9, HMOX1, IGFBP4, TNC, MATN2, LMNB1, UPP1, EDN1, RBP1, SRC,
CDC42EP3, AKAP12, ALDH3A2, NFKBIA, KIF20A, CD47, NRG1, SFN, ELK3, BUB1, ANPEP, EGF, DLC1, PRAME, NPY1R, ADA, TTK, SLC39A8, TBCB, LGALS3BP, LEF1, MARCKSL1, JPT1, EMP2, BAZ1A,
ACTN4, CEP55, THBS1, LAPTM4B, HSPA6, GADD45B, KRT81, PBX3, CXCL10, MGP, TM4SF1, CRIP1, PMEPA1, GSTM3, HMGB2, CDC20, CENPU, GLS, CXCL9, TNFAIP3, SOX4, FERMT2, CEMIP2, IL32, SORD,
TSPAN4, ME2, EFEMP1, FABP5, ALDH1A2, AOX1, CFLAR, TOMM34, JCHAIN, PODXL, TMEM97, IFI27, FZD7, CCN1, LMCD1, HOMER2, S100A2, SERPINA5, PRSS23, HOXC6, VCL, TP53I3, TMEM176B, GBP1, CXCL11,
CAV1, DLGAP5, MOK, IGFBP3, DCN, AMIGO2, GLIPR1, WDR1, ADGRG1, MYBL1, TMEM164, CD320, HSPB1, CD24, S100A10, PLAU, SFRP4, NAV2, CCL2, HPGD, EPHB2, CRYBG1, MALL, ARF3, CYP4B1,
CTSC, MYH11, CSK, FLNA, HSD11B2, TMEM176A, PDGFC, FGL2, MVP, COL4A6, TNFAIP2, LAMB1, PEG10, SLC2A6, IGSF3, SERPINE1

Gene list: BRD-K10207760_Lasalocid sodium salt_HA1E_24.0_h_10.0_um
